Gene set: Genes Down-Regulated In HD Markers In Human Fibroblasts GSE45516
Species: Mus musculus
Database: Enrichr library HDSigDB Mouse 2021
Study: GSE45516
Set type: gene signatures collected for Huntington's disease research
Resource: https://www.hdinhd.org/

Genes (995):
Aamp, Aatk, Abcb8, Abcc6, Abcf2, Abhd11, Abhd4, Abt1, Acot11, Acp2, Acy1, Adam12, Adamtsl1, Adck1, Adck2, Adcyap1r1, Adprs, Aen, Afp, Agap1, Agfg2, Agtrap, Ahnak, Aifm2, Aimp2,
Aip, Ak2, Akap13, Akip1, Akirin1, Aldh2, Alkbh5, Alkbh7, Alpi, Ankrd11, Ankrd13c, Ankrd16, Ankrd35, Ano2, Anp32b, Antkmt, Ap1s1, Ap3d1, Ap5b1, Aph1a, Ar, Arap3, Arf5, Arf6, Arhgap26,
Arhgap35, Arhgef40, Arid5a, Arl16, Arl2, Arl2bp, Arl6ip4, Asb13, Atad3a, Atf3, Atf5, Atg101, Atg4b, Atl3, Atp1b3, Atp6v0b, Atp6v0d1, Aurkaip1, Avpi1, Axin1, B3galt6, B3gat3, B4gat1, B9d1, B9d2,
Bad, Baiap2, Bak1, Banf1, Barx2, Bcat2, Bckdha, Bcl2l11, Bcl3, Bcl9l, Bdh1, Bdkrb1, Bglap2, Bhlhe40, Bin1, Bloc1s4, Blvrb, Bmp8a, Bnip1, Boc, Bop1, Brd2, Brms1, Brox, Bysl,
C1qtnf6, C3, Cabp4, Caly, Camk1, Camk2n1, Card19, Carhsp1, Casp9, Cbs, Cc2d1a, Ccdc124, Ccdc163, Ccdc22, Ccdc28b, Ccdc71l, Ccdc85b, Ccdc86, Ccnq, Ccr10, Cct5, Cd320, Cd44, Cdc14b, Cdc42ep2,
Cdh18, Cdk9, Cdkal1, Ceacam2, Cebpa, Cenpb, Cenpv, Ch25h, Chchd5, Chchd6, Chd4, Chdh, Chmp1b, Chst11, Chtop, Ciapin1, Ciart, Cib1, Cish, Ckap4, Cln6, Clpp, Cmtm7, Cndp2, Cnksr3,
Coa7, Cope, Cops6, Cox5b, Crat, Cry2, Csnk1d, Csnk1g1, Cspg5, Csrnp1, Ctbp1, Ctdspl, Ctu2, Cuedc1, Cuedc2, Cul5, Cwf19l1, Cxcl3, Cxxc5, Cyb5r2, Cyren, Dab1, Dancr, Dapk2, Dbp,
Dcaf11, Dcaf15, Dcaf7, Dctpp1, Dcxr, Ddt, Ddx28, Ddx39b, Ddx51, Ddx54, Ddx56, Dedd, Def6, Def8, Dennd1a, Dennd2a, Derl3, Desi2, Dffa, Dgcr6, Dguok, Dhps, Dhrs13, Dhx37, Diras1,
Dmap1, Dnah1, Dnah10, Dnajb1, Dnajc22, Dnlz, Dnpep, Dnph1, Dnttip1, Dpp6, Dtd1, Dtnbp1, Dusp1, Dusp14, Dusp2, Dusp5, Dync1h1, Dync1li2, Ebp, Ebpl, Echs1, Eci1, Ecsit, Eef1d, Eefsec,
Efemp1, Efhd2, Egr3, Eif1ad, Eif3g, Eif4a3l1, Eif4ebp1, Eif6, Elf4, Elk1, Elovl5, Elp5, Elp6, Emg1, Emilin2, Endov, Entpd6, Entr1, Eola1, Ep400, Epha4, Ephb6, Epop, Epor, Ercc1,
Erg, Eri3, Ern1, Etnk1, Etv5, Eva1b, Exosc2, Exosc3, Exosc4, Exosc5, Ezh1, F11r, Faap100, Faap20, Fadd, Fam167b, Fam174c, Fam43a, Fam98c, Farsa, Fastk, Fbl, Fbxl16, Fbxo31, Fbxo6,
Fbxw9, Fcrla, Fes, Fgf14, Fggy, Fibp, Fkbp4, Flad1, Flot2, Flywch1, Fmnl2, Fmo1, Fndc10l, Fntb, Fosl1, Foxc1, Fpgs, Fras1, Frat1, Frat2, Frmd8, Fuca2, Fut4, Fxyd5, Fzd8,
G6pc3, Gadd45b, Gadd45gip1, Galk1, Gamt, Gapdhs, Gas7, Gata6, Gcat, Gcdh, Gemin4, Gemin7, Get4, Gfpt2, Gfra3, Gga2, Ggact, Ggcx, Gjb4, Glg1, Glis2, Glis3, Golga2, Gpank1, Gpatch8,
Gpc6, Gpn2, Gpr12, Gpr146, Gpr157, Gpr161, Gpr4, Gpx4, Grb10, Grin3a, Grk2, Grk6, Grm2, Grm6, Grpel1, Gsdme, Gstm4, Gsto2, Gstp1, Gstt2, Gstz1, Gtpbp6, Gykl1, H2ax, Hacl2,
Has3, Hax1, Hdhd5, Hes1, Hic2, Hint2, Hira, Hlx, Hmces, Hmg20b, Hmox2, Hnrnpa0, Homer3, Hpd, Hps1, Hras, Hrh1, Hsd17b1, Hsd17b10, Hsf1, Hspa14, Hspb8, Hspbp1, Htra2, Hyi,
Iba57, Icam1, Idh2, Idh3b, Idh3g, Ier2, Ier5l, Ifi35, Ift140, Ikbke, Il17rc, Il1b, Il1r2, Ilf3, Imp3, Imp4, Ing1, Ipo4, Irf1, Irf2bp2, Irf2bpl, Irx1, Isg20l2, Itpa, Itprip,
Jmjd4, Jmjd6, Jun, Junb, Jund, Kat5, Katnb1, Kcne1, Kcnk15, Kdm4b, Keap1, Klf10, Klf13, Klf15, Klf16, Klf2, Klhdc10, Klhdc3, Klhdc4, Klhl22, Krt18, Krt81, Krt83, Krt86, Kti12,
Lancl2, Leng1, Lipa, Llgl1, Lman2, Lmbr1l, Lmf1, Lonp1, Lrfn3, Lrp10, Lrrc27, Lrrc41, Lrrc43, Lrrc8e, Lsamp, Lsm2, Lsm4, Macrod1, Macroh2a1, Macroh2a2, Mad1l1, Mad2l2, Maf, Maff, Magix,
Manbal, Maneal, Map2k2, Map2k3, Map4k1, Mapk1, Mapk12, Mapkapk2, Marchf9, Mavs, Mblac1, Mcrip1, Mcrs1, Meak7, Mecr, Med16, Med27, Megf8, Metrnl, Mettl26, Mfap4, Mfsd2a, Mgat5b, Mib2, Micos13,
Mlec, Mobp, Mpdu1, Mpg, Mpv17, Mrgprf, Mrpl11, Mrpl12, Mrpl2, Mrpl21, Mrpl23, Mrpl28, Mrpl38, Mrpl4, Mrpl43, Mrpl52, Mrpl54, Mrpl57, Mrpl58, Mrps12, Mrps16, Mrps18a, Mrps18b, Mrps2, Mrps25,
Mrps26, Mrps34, Mrto4, Msc, Msra, Msx1, Msx2, Mt3, Mta2, Mtfp1, Mtg1, Mtmr14, Mtus1, Muc5ac, Muc5b, Mvb12a, Mx2, Mybbp1a, Myg1, Myo10, Myom2, Naaladl1, Nab2, Nans, Naprt,
Nav1, Naxe, Nckipsd, Ndst1, Ndufa11, Ndufa2, Ndufb10, Ndufb7, Ndufs2, Ndufs3, Ndufs7, Ndufs8, Ndufv1, Neurl2, Nfic, Nfix, Nfkbia, Nfyc, Nipsnap1, Nkx2-1, Nkx6-3, Nle1, Nlgn3, Nme1, Nmral1,
Nnmt, Nob1, Noc4l, Nod1, Nol12, Nono, Nop16, Nosip, Nova1, Nprl2, Nqo2, Nr1d1, Nr4a1, Nr4a2, Nrf1, Nrip3, Nthl1, Ntmt1, Nubp2, Nudt1, Nudt22, Nudt7, Nutf2, Nxt1, Odc1,
Ogdh, Ogfod2, Ogfod3, Opa3, Otub1, P2rx4, P3h2, Pafah1b3, Pam16, Panx2, Paox, Parl, Patz1, Pax8, Pcdh10, Pcdhb16, Pcgf2, Pcif1, Pdap1, Pdlim4, Pdxk, Pemt, Per1, Pes1, Pex10,
Pex14, Pex16, Pex26, Pex5, Pfkl, Pgam5, Pgap2, Pgap3, Pgd, Pgk1, Pgls, Pgp, Phf13, Phgdh, Pianp, Pigo, Pip5kl1, Pithd1, Pkib, Pkn1, Pla2g2a, Plaat1, Plbd2, Plekhj1, Plk3,
Pllp, Plpp2, Pmf1, Pml, Pmpca, Pofut4, Pold2, Poldip2, Pole4, Polr1c, Polr1h, Polr2i, Polr3h, Pop7, Ppan, Ppargc1b, Ppif, Ppm1j, Ppox, Ppp1ca, Ppp1r16a, Ppp4c, Pqbp1, Praf2, Prdx5,
Preb, Prelid1, Prkcsh, Prkcz, Prmt1, Proser3, Prpf4, Prph, Prr22, Prss3l, Psenen, Psmb10, Psmb3, Psmb7, Psmd9, Psme3, Psmg3, Psmg4, Ptges2, Ptgs1, Ptma, Ptp4a3, Puf60, Pvr, Pxmp2,
Pycard, Pycr1, Qtrt1, R3hcc1, R3hdm4, Rab20, Rab32, Rab33a, Rab35, Rab3d, Rab40c, Rab42, Rabl6, Radil, Rae1, Ralgds, Rangrf, Rarres1, Rbck1, Rbfa, Rcn3, Relb, Rex1bd, Rfc2, Rflnb,
Rft1, Rfx2, Rfxank, Rgma, Rgs14, Rgs3, Rhbdd2, Rhob, Rhod, Rnaseh2c, Rnf126, Rnf187, Rnf19b, Rnf213, Rnf220, Rnf41, Rnf7, Rnh1, Robo4, Ropn1l, Rpain, Rph3a, Rpl10l, Rpl23, Rpp25,
Rpph1, Rps28, Rps6kb2, Rpusd1, Rpusd2, Rrad, Rrp1, Rrp12, Rrp7a, Rrp9, Ruvbl2, Rxylt1, S100a6, Sack1g, Samd10, Sars2, Sbsn, Scand1, Sco2, Scrn2, Sdf2l1, Sdhaf1, Sdhc, Sec14l2, Selenoh,
Selenom, Sema4c, Septin6, Sertad1, Sertad3, Sfrp1, Sh3bp5, Sh3glb2, Sh3pxd2b, Shmt2, Sigirr, Sik1, Sirt3, Siva1, Slc13a3, Slc19a1, Slc25a11, Slc25a15, Slc25a22, Slc25a25, Slc25a33, Slc27a3, Slc27a5, Slc29a1, Slc2a3,
Slc30a1, Slc35a2, Slc35b2, Slc35c1, Slc35f6, Slc35h1, Slc37a1, Slc39a1, Slc39a13, Slc39a7, Slc3a2, Slc45a2, Slc50a1, Slc52a2, Slc61a1, Slc66a2, Slc68a1, Slc7a1, Slco2a1, Slit2, Slx1b, Smad3, Smad6, Smarcb1, Smarcd2,
Smim12, Smox, Smpd2, Smug1, Snai1, Snap47, Snapc2, Snhg15, Snhg7, Snrnp40, Snrpb, Snu13, Snx11, Snx12, Snx17, Snx21, Snx8, Socs3, Spata24, Spata2l, Sphk1, Sppl2b, Spsb1, Sptan1, Sqle,
Sra1, Srgap1, Srrm2, Srxn1, Ssh1, Ssna1, Ssu72, St3gal1, St6galnac4, Stambp, Stat5a, Stoml2, Sult1a1, Sun1, Sun5, Surf2, Sys1, Taf10, Taf6l, Tagln2, Tamm41, Tarbp2, Tbc1d22a, Tbcb, Tbcd,
Tbl1x, Tbl2, Tbl3, Tbrg4, Tbx2, Tcea2, Tcf25, Tcf3, Tead4, Tecr, Tef, Tenm1, Terf2, Tgfb3, Tgfbrap1, Tgif1, Thap7, Thbd, Thoc6, Thop1, Thra, Thrap3, Thsd4, Ticam1, Timm13,
Timm17b, Timm22, Timm44, Timm50, Tirap, Tkt, Tlcd3a, Tle3, Tlnrd1, Tmco4, Tmed1, Tmed4, Tmem11, Tmem120a, Tmem121, Tmem121b, Tmem141, Tmem160, Tmem171, Tmem204, Tmem205, Tmem208, Tmem222, Tmem268, Tmem53,
Tnfaip1, Tnfaip8l1, Tnfrsf12a, Tnfrsf21, Tnfsf9, Tnip2, Tom1, Tomm22, Tomm34, Tor4a, Tpgs1, Tprn, Traf3ip2, Trap1, Trappc3, Trappc5, Trappc6a, Trex1, Trib3, Trim15, Trim35, Triobp, Trmt1, Trmt61a, Try5,
Tshr, Tsks, Tsku, Tspan17, Tspo, Tsr3, Tssc4, Tst, Ttyh2, Tusc1, Tusc2, Twf2, Twist2, Tysnd1, Ube2g2, Ube2j2, Ube2l6, Ube2m, Ube2s, Ube2z, Ube4b, Ubiad1, Ubl4a, Ubn1, Ubxn1,
Ubxn6, Ugt3a2, Ung, Uqcc2, Uqcc3, Uqcrc1, Urb2, Urod, Use1, Usf1, Usp36, Vgll4, Vma21, Vps18, Vps37c, Vsig10, Wdr18, Wdr5, Wdr54, Wdr74, Whr1, Wipi2, Xdh, Xpnpep2, Xtbd1,
Ybey, Yif1b, Yju2, Yrdc, Yy1, Zbtb24, Zbtb7a, Zc3h12a, Zc3hav1, Zcchc2, Zdhhc9, Zfp41, Zfpl1, Zik1, Zmat5, Zmym3, Zmynd19, Znrf1, Zscan5b, Zswim7
